Organism: Homo sapiens
Source: Harmonizome dataset Tahoe Therapeutics Tahoe 100M Perturbation Atlas
Set type: drug perturbation
Association: gene-drug perturbation associations by differential expression of gene following drug perturbation
Measurement: gene expression by RNA-seq

Increased expression (100):
- MDM2 (MDM2 proto-oncogene)
- EEF1G (eukaryotic translation elongation factor 1 gamma)
- RPL13A (ribosomal protein L13a)
- RPL17-C18orf32 (RPL17-C18orf32 readthrough)
- RPS19 (ribosomal protein S19)
- RPL9 (ribosomal protein L9)
- MON2 (MON2 regulator of endosome-to-Golgi trafficking)
- RPL35A (ribosomal protein L35a)
- GAPDH (glyceraldehyde-3-phosphate dehydrogenase)
- EEF2 (eukaryotic translation elongation factor 2)
- RPL11 (ribosomal protein L11)
- RPS6 (ribosomal protein S6)
- RFX3 (regulatory factor X3)
- SRRM2 (serine/arginine repetitive matrix 2)
- CCNL1 (cyclin L1)
- SLCO1B3 (solute carrier organic anion transporter family member 1B3)
- RPS23 (ribosomal protein S23)
- ACTG1 (actin gamma 1)
- COG5 (component of oligomeric golgi complex 5)
- GOLGA4 (golgin A4)
- RPS21 (ribosomal protein S21)
- RPS2 (ribosomal protein S2)
- SLC25A3 (solute carrier family 25 member 3)
- PTEN (phosphatase and tensin homolog)
- PTPN12 (protein tyrosine phosphatase non-receptor type 12)
- AKAP9 (A-kinase anchoring protein 9)
- RPL36 (ribosomal protein L36)
- RPL37 (ribosomal protein L37)
- NOS1AP (nitric oxide synthase 1 adaptor protein)
- RPS29 (ribosomal protein S29)
- RPS27 (ribosomal protein S27)
- TMEM41B (transmembrane protein 41B)
- RPL27 (ribosomal protein L27)
- TAF1D (TATA-box binding protein associated factor, RNA polymerase I subunit D)
- NACA (nascent polypeptide associated complex subunit alpha)
- PRELID2 (PRELI domain containing 2)
- REV3L (REV3 like, DNA directed polymerase zeta catalytic subunit)
- SREK1 (splicing regulatory glutamic acid and lysine rich protein 1)
- RNF19A (ring finger protein 19A, RBR E3 ubiquitin protein ligase)
- BIRC6 (baculoviral IAP repeat containing 6)
- YBX3 (Y-box binding protein 3)
- TINAGL1 (tubulointerstitial nephritis antigen like 1)
- CDK19 (cyclin dependent kinase 19)
- SPRED2 (sprouty related EVH1 domain containing 2)
- EXOC4 (exocyst complex component 4)
- RAD51B (RAD51 paralog B)
- SCFD1 (sec1 family domain containing 1)
- TNFRSF10B (TNF receptor superfamily member 10b)
- S100A14 (S100 calcium binding protein A14)
- PCCA (propionyl-CoA carboxylase subunit alpha)
- CALB1 (calbindin 1)
- UGT1A6 (UDP glucuronosyltransferase family 1 member A6)
- SREBF2 (sterol regulatory element binding transcription factor 2)
- ESYT2 (extended synaptotagmin 2)
- FGD4 (FYVE, RhoGEF and PH domain containing 4)
- HMGA1 (high mobility group AT-hook 1)
- TMEM165 (transmembrane protein 165)
- ARHGAP29 (Rho GTPase activating protein 29)
- RPL23 (ribosomal protein L23)
- RPS13 (ribosomal protein S13)
- TRA2B (transformer 2 beta homolog)
- FOXO1 (forkhead box O1)
- UBE3A (ubiquitin protein ligase E3A)
- TENT4A (terminal nucleotidyltransferase 4A)
- TTC3 (tetratricopeptide repeat domain 3)
- NBAS (NBAS subunit of NRZ tethering complex)
- VPS13C (vacuolar protein sorting 13 homolog C)
- YARS1 (tyrosyl-tRNA synthetase 1)
- WNK1 (WNK lysine deficient protein kinase 1)
- FLNB (filamin B)
- HNRNPA1 (heterogeneous nuclear ribonucleoprotein A1)
- LRRC1 (leucine rich repeat containing 1)
- GDF15 (growth differentiation factor 15)
- KDM4C (lysine demethylase 4C)
- METTL15 (methyltransferase 15, mitochondrial 12S rRNA N4-cytidine)
- ASCC3 (activating signal cointegrator 1 complex subunit 3)
- S100P (S100 calcium binding protein P)
- PHLPP1 (PH domain and leucine rich repeat protein phosphatase 1)
- SPRED1 (sprouty related EVH1 domain containing 1)
- ARHGAP26 (Rho GTPase activating protein 26)
- PPP2R2A (protein phosphatase 2 regulatory subunit Balpha)
- EXT1 (exostosin glycosyltransferase 1)
- NKTR (natural killer cell triggering receptor)
- SLC25A5 (solute carrier family 25 member 5)
- UBE2D3 (ubiquitin conjugating enzyme E2 D3)
- RFX7 (regulatory factor X7)
- OGT (O-linked N-acetylglucosamine (GlcNAc) transferase)
- CIB1 (calcium and integrin binding 1)
- PLAC8 (placenta associated 8)
- LONP1 (lon peptidase 1, mitochondrial)
- RPS26 (ribosomal protein S26)
- BTBD9 (BTB domain containing 9)
- LUC7L3 (LUC7 like 3 pre-mRNA splicing factor)
- LMAN1 (lectin, mannose binding 1)
- DYNC2I1 (dynein 2 intermediate chain 1)
- CEP95 (centrosomal protein 95)
- PCNX1 (pecanex 1)
- ABHD2 (abhydrolase domain containing 2, acylglycerol lipase)
- FNBP4 (formin binding protein 4)
- SRP54 (signal recognition particle 54)

Decreased expression (100):
- TMSB10 (thymosin beta 10)
- CD55 (CD55 molecule (Cromer blood group))
- LMO7 (LIM domain 7)
- EZR (ezrin)
- TPT1 (tumor protein, translationally-controlled 1)
- RPS27A (ribosomal protein S27a)
- RPS12 (ribosomal protein S12)
- HSP90AB1 (heat shock protein 90 alpha family class B member 1)
- UBC (ubiquitin C)
- HSPA5 (heat shock protein family A (Hsp70) member 5)
- HSP90B1 (heat shock protein 90 beta family member 1)
- NPM1 (nucleophosmin 1)
- PTMA (prothymosin alpha)
- RPS17 (ribosomal protein S17)
- MYO1E (myosin IE)
- AHNAK (AHNAK nucleoprotein)
- ITGA2 (integrin subunit alpha 2)
- RPS3 (ribosomal protein S3)
- HSP90AA1 (heat shock protein 90 alpha family class A member 1)
- RPL31 (ribosomal protein L31)
- CANX (calnexin)
- ITPRID2 (ITPR interacting domain containing 2)
- SLC12A2 (solute carrier family 12 member 2)
- KRT18 (keratin 18)
- RIMKLB (ribosomal modification protein rimK like family member B)
- GPRC5A (G protein-coupled receptor class C group 5 member A)
- ARL6IP1 (ARL6 interacting reticulophagy regulator 1)
- ENO1 (enolase 1)
- RPS8 (ribosomal protein S8)
- FRMD5 (FERM domain containing 5)
- DNAJA1 (DnaJ heat shock protein family (Hsp40) member A1)
- SERINC5 (serine incorporator 5)
- FBXO11 (F-box protein 11)
- ZSWIM6 (zinc finger SWIM-type containing 6)
- CEACAM5 (CEA cell adhesion molecule 5)
- RPS5 (ribosomal protein S5)
- NAP1L1 (nucleosome assembly protein 1 like 1)
- HNRNPA2B1 (heterogeneous nuclear ribonucleoprotein A2/B1)
- EIF2AK2 (eukaryotic translation initiation factor 2 alpha kinase 2)
- PARP14 (poly(ADP-ribose) polymerase family member 14)
- HSPD1 (heat shock protein family D (Hsp60) member 1)
- JUN (Jun proto-oncogene, AP-1 transcription factor subunit)
- CALM1 (calmodulin 1)
- CTNNA1 (catenin alpha 1)
- DSPP (dentin sialophosphoprotein)
- PERP (p53 apoptosis effector related to PMP22)
- RPS24 (ribosomal protein S24)
- CALM2 (calmodulin 2)
- DSG2 (desmoglein 2)
- HSPA9 (heat shock protein family A (Hsp70) member 9)
- S100A10 (S100 calcium binding protein A10)
- SKP1 (S-phase kinase associated protein 1)
- KTN1 (kinectin 1)
- OXSR1 (oxidative stress responsive kinase 1)
- RPL26 (ribosomal protein L26)
- RRBP1 (ribosome binding protein 1)
- PCBP2 (poly(rC) binding protein 2)
- EPCAM (epithelial cell adhesion molecule)
- RPS25 (ribosomal protein S25)
- SP100 (SP100 nuclear body protein)
- IL1RAPL1 (interleukin 1 receptor accessory protein like 1)
- HNRNPH1 (heterogeneous nuclear ribonucleoprotein H1)
- TPM4 (tropomyosin 4)
- STAT1 (signal transducer and activator of transcription 1)
- RPL14 (ribosomal protein L14)
- TSPAN8 (tetraspanin 8)
- MYH14 (myosin heavy chain 14)
- ARHGAP5 (Rho GTPase activating protein 5)
- ASPH (aspartate beta-hydroxylase)
- YBX1 (Y-box binding protein 1)
- IFI6 (interferon alpha inducible protein 6)
- IQGAP1 (IQ motif containing GTPase activating protein 1)
- KLF5 (KLF transcription factor 5)
- PPP3CA (protein phosphatase 3 catalytic subunit alpha)
- TPM3 (tropomyosin 3)
- DSG3 (desmoglein 3)
- AREG (amphiregulin)
- ACTN4 (actinin alpha 4)
- PABPC1 (poly(A) binding protein cytoplasmic 1)
- LOC105378220
- MYO5B (myosin VB)
- PTGES3 (prostaglandin E synthase 3)
- CEACAM6 (CEA cell adhesion molecule 6)
- DIAPH1 (diaphanous related formin 1)
- RIGI (RNA sensor RIG-I)
- LRRFIP1 (LRR binding FLII interacting protein 1)
- CSNK1A1 (casein kinase 1 alpha 1)
- RSL1D1 (ribosomal L1 domain containing 1)
- CATSPERB (catsper channel auxiliary subunit beta)
- ITGA6 (integrin subunit alpha 6)
- STAU1 (staufen double-stranded RNA binding protein 1)
- NPR2 (natriuretic peptide receptor 2)
- PDIA4 (protein disulfide isomerase family A member 4)
- NPSR1 (neuropeptide S receptor 1)
- ATP1B1 (ATPase Na+/K+ transporting subunit beta 1)
- KRT8 (keratin 8)
- POTEF (POTE ankyrin domain family member F)
- RABGEF1 (RAB guanine nucleotide exchange factor 1)
- XRCC5 (X-ray repair cross complementing 5)
- ATP2B1 (ATPase plasma membrane Ca2+ transporting 1)

Gene set: Glycyrrhizic acid_LoVo
Glycyrrhizic acid perturbation in LoVo cell line (Tahoe Therapeutics)
